# CDK9 knockdown 96h MCF7

Organism: Homo sapiens
Source: Enrichr library L1000 Kinase and GPCR Perturbations
Set type: genes differentially expressed after knockdown, knockout, mutation or overexpression of the named gene
Resource: https://clue.io/

Up-regulated or higher (300):
PWP2, PPP6C, EIPR1, POU3F3, LAMTOR5, GPN1, IL33R, DLGAP1, GDPD5, ACKR2, ZNF335, NTN3, NEUROD2, PPIA, INSIG1, UNC5C, EWSR1, GART, RPL23A, GAPVD1, PSMD4, MILR1, NFIX, METTL18, RPL7,
HUS1, MGAT3, KMT2D, TAF2, UBE2D1, BSDC1, DTX2, CABP5, IQSEC2, AGO1, CXCR1, SHOX, ETF1, HEXA-AS1, ZNF518A, OR52A1, HSPBAP1, LPAL2, ELMO2, RBM26, CNIH1, EEF1A2, CCN4, ZNF271P, CPT2,
MOSPD2, RGS12, HABP4, RPL35, PDGFB, TUB, PIH1D1, PSMC1, NOS2, PITPNB, GFRA2, SS18L1, PDE10A, PA2G4, SLC4A1AP, WAPL, DDX52, UQCRC1, ATRX, INTS8, TAF1A, LZTS1, SLC24A2, CLPB, ADAM2,
RSRC1, MEPE, GPR32, XIAP, LCT, DGKI, MRPS22, ZNF217, RPL7A, LRRC23, WNT1, OCLM, EEF1A1, RGS14, OTUD4, PTTG3P, TNIK, NUP205, NUDT2, RXFP3, GML, RGR, CST5, TMEM208, CHORDC1,
NPC1, TAS2R8, RETREG3, ASPSCR1, TAF7, PHF20L1, LILRA2, LEP, LSP1, C6orf62, SLC12A4, DDO, LAMA1, SIGLEC6, EIF2B4, ZNF451, NXPE4, ME3, MYL9, LILRA6, IDH3A, KIR2DS3, ABHD10, CSTF1, UGDH,
FAM149B1, TUBGCP2, ECH1, TGFB2, CCL23, EPB41L4A, ABHD6, TRHR, CACNG5, ARR3, TRAPPC6A, MTHFSD, CCL13, SATB1, FGFR2, AXIN1, HOXB8, RREB1, ABCG5, OSM, PML, NOLC1, AP2A2, ACADS, TTC27,
NCR2, CROCC, IL18BP, CLTA, CAMK2B, PSMC5, ARHGEF11, PRSS23, VPS53, URB1, SLC1A6, POSTN, CCT8, ME2, GPC1, RPS6KA5, IFT20, MYC, RPS10, IGSF1, THRB, LOC157562, TSGA10, ERVMER34-1, ZNF391,
ZNF668, SMARCAL1, APLP2, MED7, CNTLN, PSEN1, RALGPS2, RDH14, LRRC3, CBLN1, RPL30, SUPT5H, CD226, XYLB, PPIP5K1, TRIM66, MMP27, DOCK5, ARMH3, RPS18, RIMS1, TAAR5, TLL2, GVINP1, TLR4,
HTN1, SART1, TXNRD3, OR2H2, MRGBP, E2F3, ZNF710, FUT1, FBXL8, RUSF1, APAF1, STATH, PDE6A, GIP, CNNM3, RPL41, MED12, ZMYM1, RBMX2, SCO2, SLC17A9, ANKRD2, ZNF512B, CEBPZ, EVI5,
PLAC1, LAS1L, SOX30, LOC647070, UCN, TRPC7, MED17, SLC25A42, ENTPD5, RPS4X, DNAJC13, TACR1, MASP2, BLVRA, NTN1, C2orf42, MRPS18B, PFDN6, VPS26C, PPP4R1, CMAHP, COLQ, LILRA5, KLF15, IGHA1,
AHSA1, RNF19A, DYNLT3, INSL6, TACR3, ICAM1, SIPA1L3, GLP2R, NADK, CDC50A, GP6, MYO9B, RCVRN, SDHB, RBPJL, ULK4, SPMAP2, TNFSF15, KLHL9, FN3K, SPAG11A, DUS2, LOC100127972, POFUT2, EIF3A,
TRPM6, OTUD7B, GPR52, COX7A2, HIF3A, ELAC1, EIF3M, NMT1, ABHD18, MEGF9, TREM1, MCOLN1, DRD4, ITPA, ADGRE3, TMED2, SUSD5, SLC9A3, ETV6, RPL27, ANGEL1, RPS19, CRYBB2, SP140, SMR3A

Down-regulated or lower (300):
AASS, ABCB6, ACAD10, ACR, ACTB, ADAMTSL3, ADCYAP1R1, ADRA1A, AKT1, ALDOC, ANKRD7, ARHGAP33, ARID5A, ARMC6, ATAD3A, ATAD5, ATF5, ATG3, AUNIP, BBLN, BCL3, BCL7C, BCR, BNIP3, BORA,
BRCA1, BRF1, BTD, C8A, C9orf40, CACNA1A, CACNA1H, CACNG1, CADPS, CAMK2A, CAND1, CBR1, CCDC71, CDC5L, CDH4, CDK4, CDK5RAP3, CEBPG, CEND1, CGRRF1, CHRNA2, CIC, CLASP1, CLDN11, CNPY4,
CNR2, COBLL1, COQ3, CPSF1, CRBN, CREG1, CSDC2, CSK, CYLC1, CYLC2, DAZAP1, DBT, DCHS2, DDX49, DGKQ, DKFZP434A062, DKK2, DMWD, DNAJA4, DNAJB14, DOCK6, DOK3, DPF1, DPY19L1P1, DRICH1,
DSCR4, EFNA2, EIF5, ELK4, EMILIN2, EPHA5, EXOC5, EXOSC4, F7, FABP2, FAIM2, FBP2, FGF6, FKBP6, FKSG49, FLJ11710, FLRT1, FOLH1, FOXB1, FOXH1, FZR1, GABARAP, GABRE, GDF10, GINS4,
GLE1, GMEB2, GNAI2, GNG3, GORASP2, GP2, GP5, GPATCH4, GPLD1, GPR135, GPR157, GPR183, GPR45, GPT, GRIN1, GRN, GRWD1, GSTCD, H1-1, H2AJ, H2BC14, H2BC3, H4C13, HAAO, HAND2,
HBB, HCP5, HEATR6, HIC1, HIF1AN, HIVEP2, HMGB1, HMX1, HSD17B14, HTR6, IGHG1, IGHV5-78, IKZF2, IL17RC, IL21R, ILF3, INHBC, INPP1, ISOC1, ITGAE, JAK3, KAT2A, KCNF1, KCNJ10, KHDC4,
KIF1A, KLHL22, KRT35, LAGE3, LMTK2, LMX1B, LOC441601, LRRC37BP1, LSM5, MAGEC3, MAP2K2, MAPK8IP2, MAPKAPK2, MARCHF7, MARS1, MASP1, MDM4, METRN, MGRN1, MICU2, MOS, MPDU1, MPP2, MPPED1, MRAS,
MTHFS, MVK, NASP, NCOA4, NDUFAF5, NFKBIL1, NKX2-2, NOL10, OGFR, OGG1, OPLAH, OPRD1, OR1G1, OR5I1, OSGEPL1, OXCT2, PAGE4, PARP6, PCDHB6, PCLAF, PCNA, PDCD1, PDE1B, PGLYRP4, PGM5,
PHF24, PIAS2, PIGQ, PIK3R2, PLEKHM2, POU3F2, PPP1R2C, PPP5C, PRKN, PRLH, PRR7, PRX, PSD4, PSMD2, PTPN6, PTPRA, PVT1, RAB1B, RAB28, RAX, RBM38, RBMY2FP, RBX1, RECQL5, RERGL,
RFPL3S, RIF1, RIPPLY3, RITA1, RNF39, RPL34, RPS28, RTRAF, SAC3D1, SARDH, SGF29, SHANK2, SHOX2, SLC11A2, SLC12A3, SLC22A13, SLC22A14, SLC22A3, SLC25A16, SLC2A4, SLC31A2, SLC50A1, SMARCC2, SMO, SNRNP70,
SORBS3, SP140L, SPEG, SPTB, SRPK3, STAMBPL1, STEEP1, STRADA, TAF7L, TARBP2, TCP1, TGFBI, THSD7A, TIMM8A, TLN2, TMEFF1, TMEM38B, TNFSF12, TP53I11, TPSD1, TRIM33, TSKS, TSPO2, TUBG2, TWF1,
UBE4B, UBOX5, UGT2B28, USP39, VAMP8, VENTXP1, VRK1, VSX1, WDR4, WNT6, WTAP, XRCC1, ZBTB24, ZBTB6, ZC4H2, ZFP37, ZFPL1, ZMYM5, ZNF224, ZNF280A, ZNF484, ZNF576, ZNF592, ZNF771, ZZZ3
